BRD-K49865102_PD-0325901_HT29_24_h_0.04_um
Homo sapiens, Harmonizome dataset LINCS L1000 CMAP Signatures of Differentially Expressed Genes for Small Molecules

Set type: small molecule perturbation
Association: gene-small molecule associations by differential expression of gene following small molecule perturbation
Measurement: gene expression by L1000 assay

Increased expression (386):
1060P11.3, AAMDC, ABAT, ABCA5, ABCG1, ACKR3, ADD3, ADH1C, AFF1, AGR2, AKR1C3, AKR7A2, ALDH1A1, ALDH2, ALDH5A1, ALDH7A1, ALDOC, AMACR, AMIGO2, ANK3, ANKRD10, ANKRD36B, ANPEP, ANXA4, ARL6IP5,
ARMCX1, ARMCX3, ASAH1, ATP6V0E1, ATP9A, ATRX, BASP1, BCL11B, BCL6, BDH2, BEX1, BEX4, BLNK, BNIP3L, BST2, BTG1, BTG2, BZW2, C1orf115, C1RL, C2CD5, CALCOCO1, CAPG, CASP7, CAT,
CBLB, CCDC28A, CCDC92, CCL8, CCNG2, CCPG1, CD24, CD55, CDH1, CDH17, CDK19, CDKN1C, CDKN2C, CEACAM5, CEACAM6, CEBPA, CELF2, CEP350, CES2, CFB, CFTR, CHMP1B, CITED2, CLDN3, CLIC5,
CLINT1, COLEC12, CP, CPA3, CPM, CRIP1, CRISP3, CRYM, CTSA, CTSS, CXADR, CXCL14, CYBA, DAB2, DAPK1, DCUN1D4, DDAH2, DDX17, DECR1, DEFB1, DHX40, DNAJB2, DUSP10, DYNLRB1, EFHC1,
EFNA1, EFNB2, EHF, ELF3, ENPP4, ERBB2, ERBB3, ETNK1, F13A1, FAM117A, FAM13A, FBN2, FCGBP, FGFR2, FMO5, FOLR1, FOXO3, FOXO4, FUCA1, FXYD2, FXYD3, FZD2, GABARAP, GCC2, GLS,
GNAI1, GOLGA8H, GOLPH3L, GPATCH8, GPX3, GRAMD2B, GRN, GSDMB, GSN, GULP1, H1-2, H2AC25, H2AC6, H2BC5, HBP1, HCP5, HECA, HLA-B, HLA-DQA1, HLA-E, HLA-F, HLA-G, HMOX1, HOOK2, HOXA5,
HPGD, HSD17B11, HSD17B4, HSPB1, HTATIP2, IARS2, IDH1, IDS, IFI27, IFI30, IFI6, IFIT1, IFITM1, IGBP1, IRF7, IRF9, ISCU, ISG20, ITGB2, ITM2C, JCHAIN, JUN, KCNMA1, KLF5, KLHDC2,
KLHL24, LAMP2, LCN2, LDLRAD4, LGR4, LRIG1, LTA4H, LXN, LY75, LYZ, LZTFL1, MAF, MAGED1, MAGED2, MAN1C1, MAOA, MAP2K6, MAPT, MCOLN1, MFAP5, MGST3, MICAL1, MINDY1, MKRN1, MME,
MMP12, MTSS1, MVP, MXI1, MYB, MYLIP, N4BP2L1, N4BP2L2, NAV2, NDUFA3, NEBL, NEU1, NIPSNAP1, NNMT, NNT, NOTCH2NLA, NPC2, NPEPL1, NRIP1, NUPR1, OLFM4, OPTN, ORAI3, PAN2, PBLD,
PBXIP1, PDCD4, PDGFC, PDK4, PDZK1, PDZK1IP1, PGGHG, PHACTR2, PHYH, PIK3C2B, PIK3IP1, PIK3R1, PIK3R3, PINK1, PLAAT4, PLAGL1, PLCB4, PLEKHA5, PLPP3, PLS1, PNMA2, PON2, PPIC, PPM1H, PROM1,
PROS1, PRR15L, PRSS8, PRUNE2, PSMB8, PSMB9, PSPH, PTCH1, PTGER4, PTPRC, PTPRF, PTPRK, PYCARD, QPCT, QPRT, RAB11FIP1, RAB13, RAB40B, RAB9A, RALGDS, RAP1GAP, RARRES1, RBKS, REG1A, REPIN1,
RETREG1, RHOQ, RNASE1, RNASET2, RNF103, RNF11, RNF128, RPL31, RPS4Y1, RRAGC, RSRP1, SAT1, SCAND1, SCGB2A1, SCNN1A, SEL1L3, SELENBP1, SELENOP, SEMA3C, SEMA6A, SEPHS2, SERINC5, SERPINA1, SERPINB1, SERPINF1,
SESN1, SH3BGRL, SIDT2, SKAP2, SLC11A2, SLC26A2, SLC2A3, SLC34A2, SLC35E2B, SLC3A1, SLC44A4, SLC46A3, SLC4A4, SLC67A1, SLPI, SMPDL3A, SNX2, SOD2, SOX4, SPATA20, SPINK1, SPINT1, SPINT2, SQSTM1, SRRM2,
SRSF11, SSR4, ST6GALNAC2, SUCLG2, SULT1A1, SYBU, SYNE2, SYT17, TAX1BP3, TCFL5, TFF1, TFF3, TFPI, TGFBR3, TGM2, TLE1, TM7SF2, TMC5, TMEM176B, TMEM59, TNFSF10, TNS1, TNS3, TOX, TOX3,
TPM2, TPP1, TRA2A, TRAPPC6A, TRIM2, TRIM22, TRPM4, TSC22D3, TSPAN3, TSPAN31, TST, TTC3, TTC39A, TUBA1A, TXNIP, UCP2, VAT1, VDAC1, VIM, VPS13B, VPS13C, VWA5A, WDR13, WDR45, WDTC1,
WFDC2, WIPI1, WLS, WNT5A, WWOX, YPEL5, ZBTB10, ZBTB18, ZKSCAN1, ZNF185, ZNF91

Decreased expression (308):
ABCE1, ADAM9, ADORA2B, AGPAT5, ALDH1A3, ANXA1, APOBEC3B, AQP3, AREG, ARHGDIA, ARPP19, ASF1B, ASNS, ASPN, ATAD2, AURKA, AURKB, BCAT1, BIRC5, BOP1, BTG3, BUB1, BYSL, C1QBP, C7,
CA12, CALM3, CALU, CAV1, CBFB, CCDC85B, CCDC86, CCN1, CCNA2, CCNB1, CCNB2, CCNF, CCT5, CD320, CD36, CD74, CDC20, CDC25A, CDC45, CDC6, CDCA3, CDCA8, CDK1, CDKN2A, CDKN3,
CDT1, CEMIP, CENPA, CENPN, CENPU, CEP55, CHEK1, CHEK2, CIT, CKS1B, COPS7A, CPE, CSE1L, CSRP1, CSRP2, CTNNAL1, CTPS1, CXCR4, DBF4, DDX10, DDX21, DHCR7, DHX9, DKC1, DKK1,
DLGAP5, DNAJC9, DONSON, DPH2, DPT, DSCC1, DTL, DUSP2, DUSP5, DUSP6, EFEMP1, EGR1, EIF1AX, EIF2S1, EIF5A, ELAVL1, ELOVL6, EMG1, EMP1, ENC1, ENG, ENO1, EPHA2, EREG, EXO1,
EXOSC2, FABP5, FAM216A, FASN, FCN1, FEN1, FGFBP1, FKBP11, FOSL1, FOXM1, FST, GAL, GATA3, GEMIN4, GINS1, GINS2, GINS3, GJA1, GRPEL1, GRWD1, GTSE1, HACD3, HBEGF, HJURP, HLA-DPA1,
HMGB2, HPRT1, HSP90AA1, HSP90AB1, HSPA8, HSPD1, HSPH1, IARS1, IER3, IFRD2, IGFBP4, IGFBP5, IGHM, IGL, IMP4, INPP1, ISLR, ITGB5, KCTD12, KIF15, KIF18B, KIF20A, KIF23, KIF4A, KRT13,
LBR, LMNB1, LMNB2, LOXL1, LPAR1, LPAR6, LRP8, MAD2L1, MAFF, MAP1B, MCAM, MCM10, MCM2, MCM3, MCM4, MCM5, MCM6, MCM7, ME2, MELK, MICB, MKI67, MRTO4, MS4A1, MSH6,
MTA1, MTHFD1, MTHFD2, MYBL1, MYBL2, MYC, MYLK, NCAPD3, NCAPG, NDC80, NEK2, NELL2, NIBAN1, NIP7, NLE1, NME1, NOL6, NOLC1, NOP16, NOP2, NOP56, NPM1, NPM3, NT5DC2, NTRK2,
NUP155, ODC1, OGFOD1, OIP5, P2RX5, PAICS, PAK1IP1, PAX5, PBK, PCLAF, PCNA, PDLIM1, PEA15, PHLDA1, PHLDA2, PLK1, PNO1, PODXL, POLA2, POLE2, POLR1G, PPAT, PPIF, PRC1, PRIM1,
PRMT1, PRPF4, PSIP1, PTGS2, PUM3, PUS7, PYCR1, RAD51, RAN, RANBP1, RANGAP1, RCC1, RFC2, RFC3, RIOX2, RRM1, RRM2, RRP12, RRS1, RUBCNL, S100P, SCGB2A2, SHC1, SHCBP1, SKP2,
SLC35F2, SLC43A3, SLC5A6, SLC7A11, SLC7A5, SLCO4A1, SMC4, SNRPB, SNRPD1, SPARC, SPARCL1, SPC25, SPDL1, SPRY2, SPRY4, SQLE, SRM, SRSF2, STAP1, STEAP1, SULF1, SUV39H1, SYNCRIP, TACC3, TAGLN2,
TCL1A, TCP1, TFRC, TGFB1, THBS1, TIMP3, TIPIN, TK1, TLR4, TM4SF1, TMEM158, TMPO, TMX1, TMX2, TPM4, TPX2, TRAP1, TRIB2, TRIP13, TSPAN4, TTK, TYMS, UBE2C, UBE2S, UCK2,
UPP1, VCAN, VRK1, WDR12, WDR74, XIST, YRDC, ZWINT
